Organism: Homo sapiens
Source: Harmonizome dataset Tahoe Therapeutics Tahoe 100M Perturbation Atlas
Set type: drug perturbation
Association: gene-drug perturbation associations by differential expression of gene following drug perturbation
Measurement: gene expression by RNA-seq

Increased expression (100):
NEDD4L CEP250 RPL19 CLTC FBXL20 NCOA3 CDK12 HNRNPA2B1 TRIO ZMYND8 LOC112694756 CSNK1A1 LPP PPP6R3 PRRC2B MYH9 CATSPERB HSP90AB1 TBC1D8 RPL23 AGAP1 HSPA8 AHNAK ANKRD17 LUC7L3
SHROOM3 FNDC3A EHMT1 RPS6KB1 HUWE1 SRCIN1 INTS6 HNRNPU DYNC1H1 RUNX1 PTK2 PTPRK SYNE2 ATXN1 PLEC HIPK2 DUSP16 ZSWIM6 ATP1A4 CTNNA1 PACSIN2 DSPP STIP1 ACSL1 PPIA
MBOAT2 YAP1 ANKRD11 LIMCH1 MYOF NEBL PSMD3 ALCAM IMMP2L CYFIP1 RPL3 SMYD3 RERE ERRFI1 SAMD12 VCP ILF3 UBR5 LARP4B STRN3 ZFAND3 ENAH ATAD2 ADARB1 CNOT1
ACSF2 MYO10 AEBP2 FAM168A B4GALT1 SEPTIN9 RBM33 NDUFAF6 PRLR HSP90AA1 ZHX2 ACACA SGMS1 SMC4 YWHAG PRKCA FLNA VAPB LRPPRC TSC22D2 MSI2 HNRNPH1 FAM219A FOXN3 SLC7A2

Decreased expression (100):
- FTH1 (ferritin heavy chain 1)
- PTMA (prothymosin alpha)
- SLC38A1 (solute carrier family 38 member 1)
- IGFBP5 (insulin like growth factor binding protein 5)
- PABPC1 (poly(A) binding protein cytoplasmic 1)
- HMGCS1 (3-hydroxy-3-methylglutaryl-CoA synthase 1)
- LOC102724023 (glutamine amidotransferase class 1 domain containing 3B)
- ATP1B1 (ATPase Na+/K+ transporting subunit beta 1)
- YWHAB (tyrosine 3-monooxygenase/tryptophan 5-monooxygenase activation protein beta)
- S100A8 (S100 calcium binding protein A8)
- RPL35A (ribosomal protein L35a)
- TMSB10 (thymosin beta 10)
- B2M (beta-2-microglobulin)
- P4HB (prolyl 4-hydroxylase subunit beta)
- SERPINB4 (serpin family B member 4)
- SCD (stearoyl-CoA desaturase)
- S100A9 (S100 calcium binding protein A9)
- SERPINB3 (serpin family B member 3)
- FTL (ferritin light chain)
- S100A6 (S100 calcium binding protein A6)
- RPL12 (ribosomal protein L12)
- CD55 (CD55 molecule (Cromer blood group))
- CDH15 (cadherin 15)
- ANKRD36C (ankyrin repeat domain 36C)
- TMEM41B (transmembrane protein 41B)
- IFI6 (interferon alpha inducible protein 6)
- ITGA2 (integrin subunit alpha 2)
- RARRES1 (retinoic acid receptor responder 1)
- CALM1 (calmodulin 1)
- MIEN1 (migration and invasion enhancer 1)
- RPL34 (ribosomal protein L34)
- MUC6 (mucin 6, oligomeric mucus/gel-forming (gene/pseudogene))
- RPL31 (ribosomal protein L31)
- RPL9 (ribosomal protein L9)
- MYL12B (myosin light chain 12B)
- TPT1 (tumor protein, translationally-controlled 1)
- IFITM3 (interferon induced transmembrane protein 3)
- AREG (amphiregulin)
- DSTN (destrin, actin depolymerizing factor)
- ZFP36L1 (ZFP36 like 1 zinc finger CCCH-type)
- SERPINA3 (serpin family A member 3)
- S100A14 (S100 calcium binding protein A14)
- RNF19A (ring finger protein 19A, RBR E3 ubiquitin protein ligase)
- TMEM165 (transmembrane protein 165)
- GATA3 (GATA binding protein 3)
- LMAN1 (lectin, mannose binding 1)
- TMC5 (transmembrane channel like 5)
- RPS6KA3 (ribosomal protein S6 kinase A3)
- LDLR (low density lipoprotein receptor)
- S100A7 (S100 calcium binding protein A7)
- CYP24A1 (cytochrome P450 family 24 subfamily A member 1)
- GAPDH (glyceraldehyde-3-phosphate dehydrogenase)
- RPS8 (ribosomal protein S8)
- RTN4 (reticulon 4)
- PDIA3 (protein disulfide isomerase family A member 3)
- RAB2A (RAB2A, member RAS oncogene family)
- EGR1 (early growth response 1)
- CCNI (cyclin I)
- UQCRB (ubiquinol-cytochrome c reductase binding protein)
- CD44 (CD44 molecule (IN blood group))
- CEMIP (cell migration inducing hyaluronidase 1)
- TPM4 (tropomyosin 4)
- HLA-B (major histocompatibility complex, class I, B)
- VEZT (vezatin, adherens junctions transmembrane protein)
- PCBP2 (poly(rC) binding protein 2)
- PERP (p53 apoptosis effector related to PMP22)
- COXFA4 (cytochrome c oxidase associated subunit FA4)
- ARHGAP29 (Rho GTPase activating protein 29)
- NT5C2 (5'-nucleotidase, cytosolic II)
- ID1 (inhibitor of DNA binding 1)
- FDPS (farnesyl diphosphate synthase)
- CHCHD2 (coiled-coil-helix-coiled-coil-helix domain containing 2)
- ACSS2 (acyl-CoA synthetase short chain family member 2)
- GRB7 (growth factor receptor bound protein 7)
- CD63 (CD63 molecule)
- EIF1 (eukaryotic translation initiation factor 1)
- FHL2 (four and a half LIM domains 2)
- MYL12A (myosin light chain 12A)
- MT2A (metallothionein 2A)
- IER3 (immediate early response 3)
- SPTSSA (serine palmitoyltransferase small subunit A)
- TPM1 (tropomyosin 1)
- ZNFX1 (zinc finger NFX1-type containing 1)
- HSPA5 (heat shock protein family A (Hsp70) member 5)
- HLA-C (major histocompatibility complex, class I, C)
- RAB27B (RAB27B, member RAS oncogene family)
- TAX1BP1 (Tax1 binding protein 1)
- CXCL8 (C-X-C motif chemokine ligand 8)
- MDM2 (MDM2 proto-oncogene)
- IDI1 (isopentenyl-diphosphate delta isomerase 1)
- HLA-E (major histocompatibility complex, class I, E)
- INPP4B (inositol polyphosphate-4-phosphatase type II B)
- ANXA3 (annexin A3)
- NFKBIZ (NFKB inhibitor zeta)
- VIM (vimentin)
- KITLG (KIT ligand)
- CFB (complement factor B)
- MSMO1 (methylsterol monooxygenase 1)
- CBX3 (chromobox 3)
- IBTK (inhibitor of Bruton tyrosine kinase)

Gene list: Lidocaine (hydrochloride)_BT-474
Lidocaine (hydrochloride) perturbation in BT-474 cell line (Tahoe Therapeutics)
